Organism: Homo sapiens
Source: Enrichr library HDSigDB Human 2021
Set type: gene signatures collected for Huntington's disease research
Resource: https://www.hdinhd.org/

Genes (97):
- AFG2A (AAA ATPase AFG2A)
- AP3M2 (adaptor related protein complex 3 subunit mu 2)
- ARFGEF3 (ARFGEF family member 3)
- ARHGAP10 (Rho GTPase activating protein 10)
- ARHGAP19 (Rho GTPase activating protein 19)
- ARL4C (ARF like GTPase 4C)
- B4GALNT4 (beta-1,4-N-acetyl-galactosaminyltransferase 4)
- BEND5 (BEN domain containing 5)
- BST1 (bone marrow stromal cell antigen 1)
- BUB1B-PAK6 (BUB1B-PAK6 readthrough)
- CA11 (carbonic anhydrase 11 (inactive))
- CCNC (cyclin C)
- CDC7 (cell division cycle 7)
- CDKN2A (cyclin dependent kinase inhibitor 2A)
- CDKN2B (cyclin dependent kinase inhibitor 2B)
- CEP162 (centrosomal protein 162)
- CHST11 (carbohydrate sulfotransferase 11)
- CPPED1 (calcineurin like phosphoesterase domain containing 1)
- CUX1 (cut like homeobox 1)
- DAPP1 (dual adaptor of phosphotyrosine and 3-phosphoinositides 1)
- DIO2 (iodothyronine deiodinase 2)
- DIP2B (DIP2 acetate--CoA ligase B (putative))
- DPH5 (diphthamide biosynthesis 5)
- EGFLAM (EGF like, fibronectin type III and laminin G domains)
- ELK1 (ETS transcription factor ELK1)
- ESAM (endothelial cell adhesion molecule)
- FAM114A1 (family with sequence similarity 114 member A1)
- FAM120C (family with sequence similarity 120 member C)
- FBXL8 (F-box and leucine rich repeat protein 8)
- FGR (FGR proto-oncogene, Src family tyrosine kinase)
- FLYWCH1 (FLYWCH-type zinc finger 1)
- FRA10AC1 (FRA10A associated CGG repeat 1)
- G2E3 (G2/M-phase specific E3 ubiquitin protein ligase)
- GLMP (glycosylated lysosomal membrane protein)
- GRB14 (growth factor receptor bound protein 14)
- GRID2 (glutamate ionotropic receptor delta type subunit 2)
- HCN2 (hyperpolarization activated cyclic nucleotide gated potassium and sodium channel 2)
- HYKK (hydroxylysine kinase)
- ISOC2 (isochorismatase domain containing 2)
- KATNAL2 (katanin catalytic subunit A1 like 2)
- KDM4A (lysine demethylase 4A)
- KLHDC7A (kelch domain containing 7A)
- KLHL17 (kelch like family member 17)
- L2HGDH (L-2-hydroxyglutarate dehydrogenase)
- L3MBTL3 (L3MBTL histone methyl-lysine binding protein 3)
- LRP8 (LDL receptor related protein 8)
- LURAP1L (leucine rich adaptor protein 1 like)
- MTA3 (metastasis associated 1 family member 3)
- OMP (olfactory marker protein)
- ORC3 (origin recognition complex subunit 3)
- PAK6 (p21 (RAC1) activated kinase 6)
- PAQR4 (progestin and adipoQ receptor family member 4)
- PEX11A (peroxisomal biogenesis factor 11 alpha)
- PIP5K1B (phosphatidylinositol-4-phosphate 5-kinase type 1 beta)
- PMM2 (phosphomannomutase 2)
- PNISR (PNN interacting serine and arginine rich protein)
- POLE2 (DNA polymerase epsilon 2, accessory subunit)
- POLR2K (RNA polymerase II, I and III subunit K)
- POP4 (POP4 ribonuclease P/MRP subunit)
- PRIM2 (DNA primase subunit 2)
- PRKACB (protein kinase cAMP-activated catalytic subunit beta)
- PRKX (protein kinase cAMP-dependent X-linked catalytic subunit)
- PRKY (protein kinase Y-linked (pseudogene))
- RAB26 (RAB26, member RAS oncogene family)
- RAD51B (RAD51 paralog B)
- RICTOR (RPTOR independent companion of MTOR complex 2)
- RPAP3 (RNA polymerase II associated protein 3)
- RTP4 (receptor transporter protein 4)
- SARNP (SAP domain containing ribonucleoprotein)
- SCYL3 (SCY1 like pseudokinase 3)
- SDR39U1 (short chain dehydrogenase/reductase family 39U member 1)
- SEMA3B (semaphorin 3B)
- SF3B2 (splicing factor 3b subunit 2)
- SIRT4 (sirtuin 4)
- SIX3 (SIX homeobox 3)
- SMNDC1 (survival motor neuron domain containing 1)
- SMOC1 (SPARC related modular calcium binding 1)
- SMYD3 (SET and MYND domain containing 3)
- SNIP1 (Smad nuclear interacting protein 1)
- SPOCK3 (SPARC (osteonectin), cwcv and kazal like domains proteoglycan 3)
- SPTB (spectrin beta, erythrocytic)
- ST7L (suppression of tumorigenicity 7 like)
- STAT5A (signal transducer and activator of transcription 5A)
- SYNCRIP (synaptotagmin binding cytoplasmic RNA interacting protein)
- TIMELESS (timeless circadian regulator)
- TVP23B (trans-golgi network vesicle protein 23 homolog B)
- TVP23C (trans-golgi network vesicle protein 23 homolog C)
- TVP23C-CDRT4 (TVP23C-CDRT4 readthrough)
- UBR1 (ubiquitin protein ligase E3 component n-recognin 1)
- UBXN7 (UBX domain protein 7)
- USP7 (ubiquitin specific peptidase 7)
- UTRN (utrophin)
- VPS53 (VPS53 subunit of GARP complex)
- WDR20 (WD repeat domain 20)
- ZFHX3 (zinc finger homeobox 3)
- ZNF668 (zinc finger protein 668)
- ZSWIM9 (zinc finger SWIM-type containing 9)

Gene set: Up-regulated Soluble Proteins In Hippocampus Of 5 Wk R6/2 Mice PXD004973
